dexibuprofen-6471
Homo sapiens, Harmonizome dataset CMAP Signatures of Differentially Expressed Genes for Small Molecules

Set type: small molecule perturbation
Association: gene-small molecule associations by differential expression of gene following small molecule perturbation
Measurement: gene expression by microarray

Increased expression (100):
- ACVR1B (activin A receptor type 1B)
- ADAM12 (ADAM metallopeptidase domain 12)
- ALPG (alkaline phosphatase, germ cell)
- ANAPC5 (anaphase promoting complex subunit 5)
- ANKFY1 (ankyrin repeat and FYVE domain containing 1)
- AP5Z1 (adaptor related protein complex 5 subunit zeta 1)
- APC (APC regulator of Wnt signaling pathway)
- ATP10B (ATPase phospholipid transporting 10B (putative))
- BHLHE40 (basic helix-loop-helix family member e40)
- BMP1 (bone morphogenetic protein 1)
- BORCS6 (BLOC-1 related complex subunit 6)
- CASR (calcium sensing receptor)
- CD101 (CD101 molecule)
- CD52 (CD52 molecule)
- CD58 (CD58 molecule)
- CD6 (CD6 molecule)
- CDC42EP1 (CDC42 effector protein 1)
- CEP350 (centrosomal protein 350)
- CLIP2 (CAP-Gly domain containing linker protein 2)
- COX6A2 (cytochrome c oxidase subunit 6A2)
- CSNK1G1 (casein kinase 1 gamma 1)
- CYP7B1 (cytochrome P450 family 7 subfamily B member 1)
- DCAF11 (DDB1 and CUL4 associated factor 11)
- DCC (DCC netrin 1 receptor)
- DCT (dopachrome tautomerase)
- DNAI4 (dynein axonemal intermediate chain 4)
- DNAJC4 (DnaJ heat shock protein family (Hsp40) member C4)
- DNM3 (dynamin 3)
- DPP4 (dipeptidyl peptidase 4)
- DXO (decapping exoribonuclease)
- DYRK3 (dual specificity tyrosine phosphorylation regulated kinase 3)
- EHMT1 (euchromatic histone lysine methyltransferase 1)
- EPM2A (EPM2A glucan phosphatase, laforin)
- ERAP1 (endoplasmic reticulum aminopeptidase 1)
- FBN2 (fibrillin 2)
- FGD1 (FYVE, RhoGEF and PH domain containing 1)
- FKBP10 (FKBP prolyl isomerase 10)
- FLJ11292
- FXYD2 (FXYD domain containing ion transport regulator 2)
- GGA2 (golgi associated, gamma adaptin ear containing, ARF binding protein 2)
- GLP1R (glucagon like peptide 1 receptor)
- GRM8 (glutamate metabotropic receptor 8)
- HBS1L (HBS1 like translational GTPase)
- HLA-DQB1 (major histocompatibility complex, class II, DQ beta 1)
- HNRNPDL (heterogeneous nuclear ribonucleoprotein D like)
- HOXA7 (homeobox A7)
- HPX (hemopexin)
- ID4 (inhibitor of DNA binding 4)
- ITGB4 (integrin subunit beta 4)
- JPH3 (junctophilin 3)
- KLF13 (KLF transcription factor 13)
- KMT5A (lysine methyltransferase 5A)
- LIG4 (DNA ligase 4)
- LILRA1 (leukocyte immunoglobulin like receptor A1)
- LIN7A (lin-7 cell polarity scaffold A)
- LINC02249 (long independently transcribed non-coding RNA 2249)
- LRRFIP1 (LRR binding FLII interacting protein 1)
- MAPK11 (mitogen-activated protein kinase 11)
- MAPKAPK2 (MAPK activated protein kinase 2)
- MAX (MYC associated transcriptional regulator X)
- MDM2 (MDM2 proto-oncogene)
- MOB3B (MOB kinase activator 3B)
- MTA1 (metastasis associated 1)
- MTMR1 (myotubularin related protein 1)
- MYOC (myocilin)
- NADK (NAD kinase)
- NFKB2 (nuclear factor kappa B subunit 2)
- NUDT11 (nudix hydrolase 11)
- OR2H2 (olfactory receptor family 2 subfamily H member 2)
- PARVB (parvin beta)
- PAX5 (paired box 5)
- PHC3 (polyhomeotic homolog 3)
- POMT2 (protein O-mannosyltransferase 2)
- PRKAR2A (protein kinase cAMP-dependent type II regulatory subunit alpha)
- PRY (PTPN13 like Y-linked)
- PSG4 (pregnancy specific beta-1-glycoprotein 4)
- RNF6 (ring finger protein 6)
- RUNX1 (RUNX family transcription factor 1)
- SCAPER (S-phase cyclin A associated protein in the ER)
- SGCE (sarcoglycan epsilon)
- SHFL (shiftless antiviral inhibitor of ribosomal frameshifting)
- SLC24A3 (solute carrier family 24 member 3)
- SLC30A3 (solute carrier family 30 member 3)
- SLC35E2A (solute carrier family 35 member E2A (pseudogene))
- SLCO4C1 (solute carrier organic anion transporter family member 4C1)
- SMAD6 (SMAD family member 6)
- SOCS6 (suppressor of cytokine signaling 6)
- SSTR4 (somatostatin receptor 4)
- TAAR5 (trace amine associated receptor 5)
- TCF20 (transcription factor 20)
- TMEM242 (transmembrane protein 242)
- TRD (T cell receptor delta locus)
- TRIP6 (thyroid hormone receptor interactor 6)
- TUBGCP3 (tubulin gamma complex component 3)
- ULBP2 (UL16 binding protein 2)
- UTP25 (UTP25 small subunit processome component)
- VPS13D (vacuolar protein sorting 13 homolog D)
- ZFP36L2 (ZFP36 like 2 zinc finger CCCH-type)
- ZNF137P (zinc finger protein 137, pseudogene)
- ZSCAN2 (zinc finger and SCAN domain containing 2)

Decreased expression (97):
- PAIP2B (poly(A) binding protein interacting protein 2B)
- SMPD2 (sphingomyelin phosphodiesterase 2)
- DNAJA4 (DnaJ heat shock protein family (Hsp40) member A4)
- CRIP1 (cysteine rich protein 1)
- GTF2A1 (general transcription factor IIA subunit 1)
- FAM30A (family with sequence similarity 30 member A)
- GUSBP3 (GUSB pseudogene 3)
- H3C11 (H3 clustered histone 11)
- CEMIP (cell migration inducing hyaluronidase 1)
- OPRPN (opiorphin prepropeptide)
- INO80D (INO80 complex subunit D)
- C1orf159 (chromosome 1 open reading frame 159)
- MED31 (mediator complex subunit 31)
- KLF2 (KLF transcription factor 2)
- TIMM50 (translocase of inner mitochondrial membrane 50)
- USP5 (ubiquitin specific peptidase 5)
- HNRNPUL2 (heterogeneous nuclear ribonucleoprotein U like 2)
- SUZ12P1 (SUZ12 pseudogene 1)
- NPR3 (natriuretic peptide receptor 3)
- PDIA3 (protein disulfide isomerase family A member 3)
- ALPK1 (alpha kinase 1)
- AFAP1 (actin filament associated protein 1)
- LIN7B (lin-7 cell polarity scaffold B)
- SCGB2A2 (secretoglobin family 2A member 2)
- PBOV1 (prostate and breast cancer overexpressed 1)
- STAG3 (STAG3 cohesin complex component)
- MADCAM1 (mucosal vascular addressin cell adhesion molecule 1)
- ZC3H12A (zinc finger CCCH-type containing 12A)
- ZSWIM1 (zinc finger SWIM-type containing 1)
- CDH10 (cadherin 10)
- SCD5 (stearoyl-CoA desaturase 5)
- ZNF571 (zinc finger protein 571)
- CAPRIN2 (caprin family member 2)
- H4C4 (H4 clustered histone 4)
- MYO1F (myosin IF)
- AHCTF1 (AT-hook containing transcription factor 1)
- C10orf95 (chromosome 10 open reading frame 95)
- JRKL (JRK like)
- UBE2NL (ubiquitin conjugating enzyme E2 N like (gene/pseudogene))
- CLDN17 (claudin 17)
- GNG7 (G protein subunit gamma 7)
- TMEM132A (transmembrane protein 132A)
- IL12RB1 (interleukin 12 receptor subunit beta 1)
- CRYBB2P1 (crystallin beta B2 pseudogene 1)
- TMEM158 (transmembrane protein 158)
- ZNF365 (zinc finger protein 365)
- OPA3 (outer mitochondrial membrane lipid metabolism regulator OPA3)
- GID4 (GID complex subunit 4 homolog)
- ADM (adrenomedullin)
- NAALAD2 (N-acetylated alpha-linked acidic dipeptidase 2)
- HIRA (histone cell cycle regulator)
- ITPKB (inositol-trisphosphate 3-kinase B)
- VCPIP1 (valosin containing protein interacting protein 1)
- IQSEC2 (IQ motif and Sec7 domain ArfGEF 2)
- RAPSN (receptor associated protein of the synapse)
- IL17RA (interleukin 17 receptor A)
- NFE2L3 (NFE2 like bZIP transcription factor 3)
- PRDM14 (PR/SET domain 14)
- CWF19L1 (CWF19 like cell cycle control factor 1)
- RAB11FIP5 (RAB11 family interacting protein 5)
- CLCN6 (Cl-/H+ antiporter 6)
- KRABD4 (KRAB domain containing 4)
- GRB7 (growth factor receptor bound protein 7)
- TESC (tescalcin)
- SCN1B (sodium voltage-gated channel beta subunit 1)
- DMTN (dematin actin binding protein)
- EPB41L5 (erythrocyte membrane protein band 4.1 like 5)
- ZC3H3 (zinc finger CCCH-type containing 3)
- FSD1 (fibronectin type III and SPRY domain containing 1)
- PHACTR4 (phosphatase and actin regulator 4)
- IPO8 (importin 8)
- FAM169A (family with sequence similarity 169 member A)
- ANXA1 (annexin A1)
- TARP (TCR gamma alternate reading frame protein)
- CLIC2 (CLIC family member 2)
- NDE1 (nudE neurodevelopment protein 1)
- FBRS (fibrosin)
- IDI2-AS1 (IDI2 antisense RNA 1)
- CRYGC (crystallin gamma C)
- ZNF324 (zinc finger protein 324)
- TRMT9B (tRNA methyltransferase 9B (putative))
- CXXC4 (CXXC finger protein 4)
- ACTL8 (actin like 8)
- EFHD1 (EF-hand domain family member D1)
- HYI (hydroxypyruvate isomerase (putative))
- LLPH (LLP homolog, long-term synaptic facilitation factor)
- VASH2 (vasohibin 2)
- TCHH (trichohyalin)
- NPFFR1 (neuropeptide FF receptor 1)
- MAST3 (microtubule associated serine/threonine kinase 3)
- KREMEN2 (kringle containing transmembrane protein 2)
- C5AR2 (complement C5a receptor 2)
- CACNA1H (calcium voltage-gated channel subunit alpha1 H)
- BAIAP3 (BAI1 associated protein 3)
- SPRY1 (sprouty RTK signaling antagonist 1)
- LOXL3 (lysyl oxidase like 3)
- RPL23AP32 (ribosomal protein L23a pseudogene 32)
